Organism: Homo sapiens
Source: Enrichr library LINCS L1000 Chem Pert
Set type: genes differentially expressed after treatment with a drug or compound
Resource: https://clue.io/

Up-regulated or higher (12):
- ACOX3 (acyl-CoA oxidase 3, pristanoyl)
- AHCYL2 (adenosylhomocysteinase like 2)
- AKAP13 (A-kinase anchoring protein 13)
- ANGPT2 (angiopoietin 2)
- ATP9B (ATPase phospholipid transporting 9B)
- CA5BP1 (carbonic anhydrase 5B pseudogene 1)
- CDKN2A (cyclin dependent kinase inhibitor 2A)
- KAT7 (lysine acetyltransferase 7)
- KHDRBS3 (KH RNA binding domain containing, signal transduction associated 3)
- MKNK1 (MAPK interacting serine/threonine kinase 1)
- PRC1 (protein regulator of cytokinesis 1)
- PRY (PTPN13 like Y-linked)

Down-regulated or lower (6):
STK38 EP400 FEZ2 DNAJC9 ACTL7A IDUA

Gene set: CPC008 VCAP 6H-ncgc00182913-03-10.0
